Gene set: Infigratinib_SW 1088
Species: Homo sapiens
Database: Harmonizome dataset Tahoe Therapeutics Tahoe 100M Perturbation Atlas
Description: Infigratinib perturbation in SW 1088 cell line (Tahoe Therapeutics)
Set type: drug perturbation
Association: gene-drug perturbation associations by differential expression of gene following drug perturbation
Measurement: gene expression by RNA-seq

Increased expression (100):
- COL6A3 (collagen type VI alpha 3 chain)
- IGFBP3 (insulin like growth factor binding protein 3)
- LDHA (lactate dehydrogenase A)
- MYH9 (myosin heavy chain 9)
- HSPA5 (heat shock protein family A (Hsp70) member 5)
- ENO1 (enolase 1)
- TGFBI (transforming growth factor beta induced)
- FN1 (fibronectin 1)
- ERRFI1 (ERBB receptor feedback inhibitor 1)
- COL5A1 (collagen type V alpha 1 chain)
- PRELID2 (PRELI domain containing 2)
- EXT1 (exostosin glycosyltransferase 1)
- VCL (vinculin)
- CANX (calnexin)
- AHNAK (AHNAK nucleoprotein)
- CALR (calreticulin)
- TRIO (trio Rho guanine nucleotide exchange factor)
- PLOD2 (procollagen-lysine,2-oxoglutarate 5-dioxygenase 2)
- TIMP3 (TIMP metallopeptidase inhibitor 3)
- GBE1 (1,4-alpha-glucan branching enzyme 1)
- CALD1 (caldesmon 1)
- PKM (pyruvate kinase M1/2)
- PHLDA1 (pleckstrin homology like domain family A member 1)
- PGK1 (phosphoglycerate kinase 1)
- ATXN1 (ataxin 1)
- PRSS23 (serine protease 23)
- KYNU (kynureninase)
- LOXL2 (lysyl oxidase like 2)
- HNRNPA2B1 (heterogeneous nuclear ribonucleoprotein A2/B1)
- RUNX1 (RUNX family transcription factor 1)
- ASPH (aspartate beta-hydroxylase)
- B2M (beta-2-microglobulin)
- COL1A2 (collagen type I alpha 2 chain)
- CDH13 (cadherin 13)
- PDLIM5 (PDZ and LIM domain 5)
- ZBTB20 (zinc finger and BTB domain containing 20)
- CD44 (CD44 molecule (IN blood group))
- FNDC3B (fibronectin type III domain containing 3B)
- POTEF (POTE ankyrin domain family member F)
- IMMP2L (inner mitochondrial membrane peptidase subunit 2)
- F3 (coagulation factor III, tissue factor)
- NRXN3 (neurexin 3)
- TAX1BP1 (Tax1 binding protein 1)
- THBS1 (thrombospondin 1)
- VIM (vimentin)
- HUWE1 (HECT, UBA and WWE domain containing E3 ubiquitin protein ligase 1)
- ITGA3 (integrin subunit alpha 3)
- HSP90B1 (heat shock protein 90 beta family member 1)
- TPM4 (tropomyosin 4)
- CALU (calumenin)
- ATP13A3 (ATPase 13A3)
- DCBLD2 (discoidin, CUB and LCCL domain containing 2)
- COL7A1 (collagen type VII alpha 1 chain)
- AGAP1 (ArfGAP with GTPase domain, ankyrin repeat and PH domain 1)
- PSD3 (pleckstrin and Sec7 domain containing 3)
- ROBO1 (roundabout guidance receptor 1)
- DPYD (dihydropyrimidine dehydrogenase)
- HMGA2 (high mobility group AT-hook 2)
- TOP2A (DNA topoisomerase II alpha)
- LAMB1 (laminin subunit beta 1)
- LOC112694756 (uncharaterized LOC112694756)
- NAV1 (neuron navigator 1)
- ITGA2 (integrin subunit alpha 2)
- SPTBN1 (spectrin beta, non-erythrocytic 1)
- SERPINE2 (serpin family E member 2)
- RABGEF1 (RAB guanine nucleotide exchange factor 1)
- ACTR2 (actin related protein 2)
- LAMC1 (laminin subunit gamma 1)
- SMYD3 (SET and MYND domain containing 3)
- SND1 (staphylococcal nuclease and tudor domain containing 1)
- SEMA3A (semaphorin 3A)
- SEPTIN7 (septin 7)
- EGFR (epidermal growth factor receptor)
- CTNNB1 (catenin beta 1)
- FAM20C (FAM20C golgi associated secretory pathway kinase)
- VEGFC (vascular endothelial growth factor C)
- NPM1 (nucleophosmin 1)
- SET (SET nuclear proto-oncogene)
- MACF1 (microtubule actin crosslinking factor 1)
- SLC2A1 (solute carrier family 2 member 1)
- ZMIZ1 (zinc finger MIZ-type containing 1)
- KMT2C (lysine methyltransferase 2C)
- COL1A1 (collagen type I alpha 1 chain)
- JAG1 (jagged canonical Notch ligand 1)
- PLEC (plectin)
- CUX1 (cut like homeobox 1)
- CLIC4 (CLIC family member 4)
- CAV1 (caveolin 1)
- CDK13 (cyclin dependent kinase 13)
- AOPEP (aminopeptidase O (putative))
- IL6ST (interleukin 6 cytokine family signal transducer)
- AKAP12 (A-kinase anchoring protein 12)
- ARL6IP1 (ARL6 interacting reticulophagy regulator 1)
- GLIS3 (GLIS family zinc finger 3)
- STC2 (stanniocalcin 2)
- IGFBP7 (insulin like growth factor binding protein 7)
- PTPRA (protein tyrosine phosphatase receptor type A)
- TEAD1 (TEA domain transcription factor 1)
- ANXA5 (annexin A5)
- YWHAZ (tyrosine 3-monooxygenase/tryptophan 5-monooxygenase activation protein zeta)

Decreased expression (100):
GAPDH, MT2A, FTL, STC1, PTMA, ADM, CCNI, MT1X, TM4SF1, NAMPT, RPLP1, TMSB10, WSB1, PDE10A, SPARC, HSP90AA1, RPS24, GPC6, CFDP1, RBPJ, PFN1, RPL35A, TMEM158, UGCG, H3-3B,
RPS19, BAZ2A, MORF4L2, PABPC1, NFAT5, QKI, NDRG1, PDIA3, FOSL1, RPL28, NPEPPS, DDIT4, RPL37A, SRSF11, POM121C, TMED9, RPS8, TNFRSF10B, RPS5, ESYT2, RAB1A, RPL12, GRB2, PPP3R1, RACK1,
RPLP2, PSMA7, PTN, CHCHD2, RASA2, BRAF, SPAG9, RPS27, PNRC1, TPT1, ALCAM, SEC24B, EIF1, ZMYND8, RPL11, SLC25A37, SLC38A1, HLA-E, RPS6, RPL32, CD109, JMJD1C, FMNL2, SPOCK1, USP36,
RPL37, RPL13A, LUC7L3, BASP1, RAB8B, SLC2A3, TBC1D32, SEC11A, NFX1, RPL38, ZNF207, RPL36, HSPA9, ERGIC3, RNF213, RNMT, PARP4, DTNA, RPL5, G3BP1, MAP4K5, AP3B1, MECP2, PI3, SECISBP2L
